Organism: Homo sapiens
Source: Harmonizome dataset Tahoe Therapeutics Tahoe 100M Perturbation Atlas
Set type: drug perturbation
Association: gene-drug perturbation associations by differential expression of gene following drug perturbation
Measurement: gene expression by RNA-seq

Increased expression (100):
- VIM (vimentin)
- SPARC (secreted protein acidic and cysteine rich)
- PABPC1 (poly(A) binding protein cytoplasmic 1)
- VEGFA (vascular endothelial growth factor A)
- EEF2 (eukaryotic translation elongation factor 2)
- AKAP12 (A-kinase anchoring protein 12)
- ADM (adrenomedullin)
- UGCG (UDP-glucose ceramide glucosyltransferase)
- P4HA1 (prolyl 4-hydroxylase subunit alpha 1)
- ZFP36L1 (ZFP36 like 1 zinc finger CCCH-type)
- FTL (ferritin light chain)
- GAPDH (glyceraldehyde-3-phosphate dehydrogenase)
- B2M (beta-2-microglobulin)
- IGFBP3 (insulin like growth factor binding protein 3)
- HSP90AB1 (heat shock protein 90 alpha family class B member 1)
- NDRG1 (N-myc downstream regulated 1)
- TXNIP (thioredoxin interacting protein)
- FN1 (fibronectin 1)
- KCNMA1 (potassium calcium-activated channel subfamily M alpha 1)
- LDHA (lactate dehydrogenase A)
- VCAN (versican)
- PLOD2 (procollagen-lysine,2-oxoglutarate 5-dioxygenase 2)
- PLIN2 (perilipin 2)
- VMP1 (vacuole membrane protein 1)
- UBC (ubiquitin C)
- EIF1 (eukaryotic translation initiation factor 1)
- STC2 (stanniocalcin 2)
- CDK19 (cyclin dependent kinase 19)
- SLC38A2 (solute carrier family 38 member 2)
- OPTN (optineurin)
- SFTPA2 (surfactant protein A2)
- AKAP9 (A-kinase anchoring protein 9)
- BPTF (bromodomain PHD finger transcription factor)
- PCBP2 (poly(rC) binding protein 2)
- TIMP2 (TIMP metallopeptidase inhibitor 2)
- STC1 (stanniocalcin 1)
- WASF2 (WASP family member 2)
- DIAPH2 (diaphanous related formin 2)
- EHBP1 (EH domain binding protein 1)
- BTG1 (BTG anti-proliferation factor 1)
- HERC4 (HECT and RLD domain containing E3 ubiquitin protein ligase 4)
- SMG1 (SMG1 nonsense mediated mRNA decay associated PI3K related kinase)
- P4HB (prolyl 4-hydroxylase subunit beta)
- RAI14 (retinoic acid induced 14)
- BRD2 (bromodomain containing 2)
- CITED2 (Cbp/p300 interacting transactivator with ED-rich tail 2)
- RND3 (Rho family GTPase 3)
- FNIP1 (folliculin interacting protein 1)
- CCNL1 (cyclin L1)
- SNX3 (sorting nexin 3)
- ETS1 (ETS proto-oncogene 1, transcription factor)
- HDAC9 (histone deacetylase 9)
- FRMD4A (FERM domain containing 4A)
- MBNL1 (muscleblind like splicing regulator 1)
- EGR1 (early growth response 1)
- RPS6 (ribosomal protein S6)
- HLA-A (major histocompatibility complex, class I, A)
- HMGA2 (high mobility group AT-hook 2)
- TNS3 (tensin 3)
- MT2A (metallothionein 2A)
- LGALS3BP (galectin 3 binding protein)
- BNIP3L (BCL2 interacting protein 3 like)
- RBCK1 (RANBP2-type and C3HC4-type zinc finger containing 1)
- UBA6 (ubiquitin like modifier activating enzyme 6)
- CXCL8 (C-X-C motif chemokine ligand 8)
- C3 (complement C3)
- MARCKS (myristoylated alanine rich protein kinase C substrate)
- BASP1 (brain abundant membrane attached signal protein 1)
- UBR2 (ubiquitin protein ligase E3 component n-recognin 2)
- ASTN2 (astrotactin 2)
- ENO2 (enolase 2)
- EGFR (epidermal growth factor receptor)
- DEPP1 (DEPP autophagy regulator 1)
- PHLDA1 (pleckstrin homology like domain family A member 1)
- PPFIBP1 (PPFIB scaffold protein 1)
- LOC102724023 (glutamine amidotransferase class 1 domain containing 3B)
- PCM1 (pericentriolar material 1)
- MSN (moesin)
- ESYT2 (extended synaptotagmin 2)
- KMT2E (lysine methyltransferase 2E (inactive))
- ZCCHC7 (zinc finger CCHC-type containing 7)
- RBPJ (recombination signal binding protein for immunoglobulin kappa J region)
- TAOK3 (TAO kinase 3)
- JUN (Jun proto-oncogene, AP-1 transcription factor subunit)
- NBEAL1 (neurobeachin like 1)
- RPS13 (ribosomal protein S13)
- SERINC3 (serine incorporator 3)
- FNBP4 (formin binding protein 4)
- MYADM (myeloid associated differentiation marker)
- GRN (granulin precursor)
- EDIL3 (EGF like and discoidin domains 3)
- MMP12 (matrix metallopeptidase 12)
- N4BP2L2 (NEDD4 binding protein 2 like 2)
- FLNB (filamin B)
- TMF1 (TATA element modulatory factor 1)
- CSDE1 (cold shock domain containing E1)
- ATP2B4 (ATPase plasma membrane Ca2+ transporting 4)
- UACA (uveal autoantigen with coiled-coil domains and ankyrin repeats)
- SCARB1 (scavenger receptor class B member 1)
- BNIP3 (BCL2 interacting protein 3)

Decreased expression (100):
TRIO, DCBLD2, ITGB1, MYH9, NAMPT, FNDC3B, STAT1, HNRNPA2B1, HSPA5, PARP14, HIF1A, NAV2, RTN4, ZFAND3, ACSL4, TPT1, RRBP1, VCL, HLA-C, RBM39, FLNA, IQCJ-SCHIP1, KDM3A, SPAG9, SOD2,
TMSB10, RPL23, ARPC2, RPL26, ZNFX1, MAPK8, HSP90AA1, RIGI, DENND5A, IFI16, THBS2, AFDN, SMAD3, IER3, ICAM1, RPS24, OSMR, SYAP1, SLC38A1, TPM4, AHNAK, BICC1, TOP1, RAD21, KLF7,
RPL35A, TM9SF3, NAV1, SRGN, CRY1, EXT1, KLF6, RPL4, NPR2, ZMIZ1, RAD51B, TBL1XR1, EIF4G2, SNX9, ANKRD10, RPL6, WTAP, POLR2A, MX1, LOC112694756, GLIPR1, RPS2, PAN3, NT5E, OAS3,
PSD3, PTK2, NALF1, AGAP1, WDR26, GNAQ, GNAS, PRRC2B, SYNCRIP, PDE10A, TNNC1, HMGB1, TRAF3IP2, KLHL5, DDX5, TBC1D5, THBS1, ARFGEF2, PSMB7, STAT2, OAS2, NUP98, NFE2L2, LCORL, UBE2O

Gene set: γ-Oryzanol_SNU-423
γ-Oryzanol perturbation in SNU-423 cell line (Tahoe Therapeutics)
